Gene set: Acetaminophen-486 mg/kg in Corn Oil-Rat-Kidney-5d
Species: Rattus norvegicus
Database: Enrichr library DrugMatrix
Set type: genes differentially expressed in rat or human cells and tissues after a compound
Resource: https://ntp.niehs.nih.gov/drugmatrix/

Up-regulated or higher (294):
Nupr1 Lsm5 Inmt Zfp746 Rapgef5 Hand1 Amfr Ddc Ppa1 Uba2 Cubn Dync1li2 Tsc22d3 Ndufa5 Nudt4 Chchd3 Cavin2 Manba Eif4e Psmd5 Itpa Rbp1 Ncbp1 Cnot10 Aldh6a1
Bsg Auh Igfbp2 Anxa1 Cryz Esd Cpeb4 Gsta2 Cul3 Atp1b1 Dnaja2 Bkgd Atp5mc3 Mrps7 Rbbp7 Rps5 Ppp1r1b Hao2 Gpm6a Sar1b G3bp2 Ubl3 Sub1 Tmem223 Ranbp9
Tmem134 Kdelr1 Kmo Gnb1 Immt Amhr2 Pnpt1 Btf3 Cbfb Ddi2 Acta2 Farsb Pfdn5 Rps17 Actl6a Nfe2l2 Tmem50a Nit2 Acsl4 Dram2 Wdr1 Rpl32 Cyp51 Chrac1 Tm9sf2
Clpx Trim28 Rbis Eif5 Tmem256 Cmbl Rpl39 Wls Kgd4 Tpd52l2 Cox7b Oplah Epcam Pyroxd2 Dpp4 Ankrd13c Atp6v0b Rmi1 Stmn1 Slc29a3 Gsta3 Snn Park7 Ddx27 Rps10
Pmpca Ammecr1l Gbe1 Alcam Sorbs1 Ppp1r1a Mccc1 Ctnnal1 LOC685548 Qser1 Tsku Med21 Slco1a8 Xylb Fam98a Rnpc3 Wtap Gnmt Resf1 Ythdf3 Snrnp27 Fam180a Ltap1 Slc25a30 Armc5
Fbxo9 Thap3 Hddc3 Fam120a Psma2 Cxcl12 Ca2 Ivd RGD1564906 Nedd8 Ndufv2 Stt3b Vegfa Tmem183a Csde1 Calml4 St3gal6 Chmp5 Pah Tgm2 Rarres2 Rpl23 Tmed2 Cisd1 Mcrip2
Tmed7 Hnrnpk Kifc1 Fbxo11 Timm8a1 Tspan3 Fndc3a Arl6ip5 Ggh Fkbp5 Hbs1l Usp33 Reck Mrpl50 Me1 Rnf128 Slc35b3 Psma5 Mat2b Kdelr2 Jade1 Psmb4 Dusp7 Crb3 Pbx2
Tgoln2 Rbm18 Pccb Rexo2 Unc50 Mpc1 Ppp2cb Mrps33 Echdc2 Lrpap1 Wfdc2 Gabpb1 Gstp1 HIAT1 Diaph1 Txndc12 Ccdc17 Calb1 Txnip Selenoh Son Pigu Isyna1 Psmc2 Tnfsf12
Igfbp3 Lsm14a Lmbrd1 Ndufb8 Sod2 Baz1b Selenof Col4a5 LOC690109 Tjp1 Sytl2 Urod Tbca Serbp1 Trpm7 Mrpl28 Pacc1 Enpep Yrdc Bckdhb Khdc4 Mrpl53 Prps1 Dpys Acp2
Rbm39 Mgst1 Pisd Tmlhe Uqcc2 Gstt3 Prodh2 Fbln5 Msl1 Atp6v1h Cox7a2l Rbbp6 Rhog Arl2bp Txn1 Zfand6 Rtl8a Clk4 Psmd6 Dnajc15 Cstb Tmem252 Psmb3 Rraga Ephx2
Nudt16l1 Dennd6a Mtarc2 Luc7l2 Cdc50a Ephx1 Ipo7 Mrpl9 Sft2d1 Aif1 Rin2 Atp6ap2 Timm10 Ran Adnp Hspe1 Lage3 Ankrd10 Rsrc2 Cltrn Emc2 Atg12 Dus1l Glul Cops4
Rpl35a Atp6v1a Nme1 Churc1 Cp Erlin1 Psmb7 G6pd Tns1 Ctsf Pfdn1 L3hypdh Slc7a12 Rps20 Sptlc1 Dab2ip Defb1 Fars2 Ppp2ca

Down-regulated or lower (306):
Pabir1, Pecr, Agxt2, Tspan8, Sparc, Hpn, Cisd3, Fmo3, Wsb2, Hsbp1, Sdhd, Jtb, Phpt1, Smco4, Pnrc1, Kmt2b, Cryab, Bckdk, Hnmt, Smpd1, Bola3, Abtb2, Pnp, Id2, Lamtor1,
Micos10, Egf, Fst, Eps8l2, Sumo3, Ndufb11, Snrpb, Crat, Dmgdh, Mag, Csad, Inhbe, Itm2c, Crtap, Tuba1b, Tsc22d4, Smim7, Anp32e, Hspa5, Krt7, Mrpl17, Ctbp1, Pgrmc1, Dusp3, LOC103690178,
Adora3, Ndufa3, Umod, Sdhb, Atp5f1a, Adh1c, Tst, Atp5mc2, Tmem178a, Gpx3, Slc27a2, Psmd2, Tmem51, Chst10, Clta, Tagln, Taf6l, Oxa1l, Nherf1, Snx3, Shmt2, Id3, Cxcl16, Rps15, Eef2,
Rnf5, Rack1, Vdac2, Anpep, Grn, Tsen34, RGD1561181, Ren, Dusp2, Canx, Tpm4, Fbxw11, Clcn1, Slc22a5, Atp5f1c, Plekhb2, Akr1a1, Slc22a18, Eif4g2, Rab11b, Glod5, Acaa1b, Mif, Mgat3, Acy1,
Taldo1, Fibp, Pklr, Gadd45a, Hacl1, Nlrp6, Ninj1, Slc25a10, Cxxc5, Mrps35, Rpl10a, Cpq, Atp13a1, Acox1, Prxl2b, Smad5, Tff3, Osgin1, Fth1, Tubb4b, Dcxr, Galnt11, Sgta, Ftcd, Espn,
Tsc22d1, Ranbp1, Eci3, Fbp1, Slc38a3, Zfp36, Tln1, Glmp, Ppp2r1b, Dgkg, Araf, Ltbp4, Tpt1, Pgk1, Atp5pb, Tacr1, Sult1c2a, Rps11, Gabarap, Slc25a3, Cnpy3, Pttg1ip, Zfp36l1, Mrfap1, Ybx1,
Igsf11, Nit1, Gatm, Rnasek, Snw1, C13h1orf115, Phb2, Prdx1, Comt, Pgam1, Calm2, Sostdc1, Fxyd2, Grhpr, Atp5f1d, Cfl1, Ldhb, Atp6v1c1, Hcfc1r1, Ethe1, Smagp, Slc22a1, Lyz2, Spry1, Plpbp,
Stmp1, Dio1, Bri3, Psmc4, Vmp1, Tceal9, Hnrnpa1, Aadat, Kiaa1191, Abhd14b, Slc4a4, Dapk1, Rab5if, Slpi, Rpl29, Eif3g, Retsat, Ndufb10, Col4a1, Ctsd, Copb2, Pck1, Mpst, Iah1, Acss2,
Decr1, Bcap31, Sesn1, Cuta, Ndufaf8, Pdk2, Hibadh, Sod1, Shb, Timm17a, Prdx2, Plac8, Wbp2, Hadh, Myh9, Sars1, Slc7a7, F3, Ndufs7, Hmga2, LOC100125365, Proc, Tmem127, Rpl10, Gclc,
Atp5mf, Rpsa, Src, Wdr18, Folr1, Slc3a2, Scnm1, RT1-Da, Agtrap, Coa5, Cd74, Mrps5, Galm, Ndel1, Sert1, Klk1b3, Cela1, Haao, Psma1, Acsm2, Ldha, Dstn, Acadm, Pts, Nptxr,
Fh, Ndrg1, Atp5po, Msmo1, Lrpprc, Odc1, Lactb2, Chpt1, Cycs, Tcp1, Igfbp5, Slc22a2, Tmed10, Suclg1, C1qbp, Akr7a3, G0s2, Guk1, Rap1gap, Slc22a12, Perp, Ccni, Lamp1, Glyatl2, Gamt,
Idh3g, Srsf5, Ak3, Map4k3, Rpl6, Lamp2, Khk, Tpcn1, Cd63, Mgp, Isg20l1, Ctdsp1, Tpsb2, Slc37a4, Tmbim6, Ywhah, Ckap5, Copz1, P4hb, Rab11a, Popdc2, Fah, Btg2, Pllp, Ppp1cc,
Cyb5a, Unc5a, Agpat1, Acp5, Laptm4b, Ap2m1
